Set: tamoxifen (4-OHT) (taxmoxifen se GSE26459 mcf7:43
Species: Homo sapiens
Database: Enrichr library MCF7 Perturbations from GEO
Study: GSE26459
Set type: genes differentially expressed in MCF7 cells after a perturbation
Resource: http://www.ncbi.nlm.nih.gov/geo/

Up-regulated or higher (239):
AARS1, ACTBP9, ACTG1, ACTN4, ACTR1B, ADRM1, AGPAT2, ALYREF, ANHX, AP2S1, APRT, ARMCX6, ARPC2, ARPC4, ATF4, ATP5F1B, ATP5ME, ATP5MG, BAG3, BCAP31, BCAS3, BOLA1, BRI3BP, C11ORF48, C12orf57,
CACNG4, CAP1, CCT3, CCT5, CCT7, CD63, CDK2AP2, CEBPB, CFL1, CHCHD2, CIB1, CISD1, CKMT1A, CKS1B, CLIC1, COX4I1, COX5B, COX6A1, COX6B1, COX7C, CRABP2, CS, CXXC5, CYB561, CYC1,
DBI, DCAF6, DHX32, ECHS1, EEF1A2, EEF1B2, EEF1G, EIF3CL, FASN, FAU, FBL, FKBP4, FLNA, FOXA1, GAPDH, GPX4, H2AC19, H2AJ, H2AX, H2AZ1, H2BC5, HAGHL, HK1, HMGN2, HNRNPA1P10,
HNRNPK, HSBP1, HSP90AA1, HSPB1, ID3, IDH2, IDI1, IER3, IFI30, IFITM2, IRX3, JUND, KPNA2, KPNB1, KRT19, LDOC1, LOC100289333, LOC158960, LOC642533, MALAT1, MANSC1, MIF, MISP, MPV17L, MT-ATP6,
MT-CO1, MT-CO2, MT-ND2, MT-ND3, MT-ND4, MT-ND6, MVD, MYL12A, MYL6, MZT2A, NACA, NACA4P, NCSTN, NDUFA1, NDUFA13, NDUFAB1, NDUFB10, NDUFB9, NDUFS5, NDUFS6, NHERF1, NHP2, NME1, NME1-NME2, NME3,
NOP53, NPM1, NQO1, OAZ1, P4HB, PEBP1, PFDN4, PFDN5, PFN1, PGAM1, PKD1P1, PKM, PLEKHJ1, PNN, PPIB, PPP4C, PRELID1, PRMT1, PRPF6, PRR11, PSAP, PSMA6, PSMB4, PSMB6, PSMC4,
PSMD4, PSMD8, PTMA, PTMAP5, PUF60, RAD51C, RHOC, RHOD, RPL12, RPL17, RPL18AP3, RPL19, RPL22, RPL24, RPL28, RPL3, RPL31, RPL34, RPL36, RPL36AL, RPL37, RPL7, RPL9, RPLP1, RPLP2,
RPN2, RPS11, RPS12, RPS19, RPS2, RPS20, RPS25, RPS26, RPS28, RPS3, RPS5, RPS6, RPS7, RPS9, RPSA, S100A11, SCD, SEC13, SEC61G, SEMA4C, SF3B5, SFN, SGCG, SLC25A5, SLC25A6,
SLC7A5, SLIRP, SMA4, SNRPB, SNRPD2, SOD1, SPATA20, SRSF9, SSR4, STARD10, STRADA, STUB1, SUMF2, SYNGR2, TK1, TM7SF2, TMED9, TMEM179B, TMEM205, TMEM258, TMSB10, TNFRSF12A, TOMM34, TPD52L1, TRIM16,
TRMT112, TUBA1B, TUBA1C, TUBB, TUBB3, UBA52, UBC, UBE2M, UBE2S, UQCRH, UQCRQ, VMP1, WDR45B, ZNG1A

Down-regulated or lower (361):
ABCD3, ABITRAM, ACTB, ADIPOR1, ADK, AHCYL1, ALDOA, AMZ2, ANP32A, ANXA7, AP1S1, AP3S1, APEX1, APPBP2, ARCN1, ARL6IP1, ARPC1A, ARPC3, ATP1B1, ATP6AP1, ATP6V1G1, ATXN7L3B, BAMBI, BANF1, BCAR3,
BLOC1S2, BRD2, BRIP1, BSG, BTF3, BTG1, BZW1, BZW2, C6orf62, CA2, CAPZA1, CAPZB, CBX6, CCDC47, CCND1, CCNI, CCT8, CD24, CD55, CDC42SE1, CDH1, CDH3, CDK2AP1, CDK4, CERS2,
CHCHD3, CLSTN1, CMC2, COX6C, COX7A2, CPNE3, CSDE1, CSNK2B, CTNNA1, CYP1A1, CYP1B1, CYREN, DANCR, DAZAP2, DCPH1, DCTPP1, DDX21, DDX5, DERL1, DHX36, DHX40, DKC1, DNAJA1, DNAJC1, DNTTIP2,
DPM1, DSG3, DSP, DSTN, DSTNP2, DYNC1LI1, DYNLL1, E2F6, ECH1, EEF1A1, EEF2, EIF2A, EIF3E, EIF3H, EIF3I, EIF4G2, ELAPOR1, EMC6, EOLA2, EPR1, ERGIC1, ERH, ERMP1, FAM220A, G6PD,
GABARAP, GLO1, GNA13, GNB1, GNG5, GNPNAT1, GPI, GRN, GSE1, GSTM3, GTF2IP1, H1-0, H1-10, H2BC12, H2BC21, H2BC7, H2BC8, H3-3B, H3P6, HACD3, HADHB, HDAC1, HDGFL3, HIGD2A, HMGB3,
HNRNPA0, HNRNPF, HNRNPH1, HNRNPR, HSP90AB1, HSPA1A, HSPA8, HUWE1, IAH1, ID2, IDH1, IGFBP4, ILF2, IMP3, IRF2BPL, ITM2B, JUNB, JUP, KARS1, KCTD3, KDELR1, KDELR2, KIF5B, KRT18, LAMTOR1,
LAPTM4B, LDHA, LGALS3, LOC100288985, LOC100505497, LOC100505937, LRATD2, LTAP1, LYPLA1, M6PR, MAGEF1, MAT2A, MBIP, MCCC2, MCM2, MEPCE, MEST, MIR1244-3, MLEC, MORF4, MORF4L1, MREG, MRFAP1, MRPL3, MRPL36,
MRPS23, MRPS24, MRPS33, MT2A, MTLN, MXI1, MYH9, MYL12B, MYO1B, NAA20, NAP1L1, NBPF10, NBPF14, NBPF15, NBPF20, NBPF9, NCOA3, NCOA4, NDUFA12, NDUFB11, NMD3, NME4, NME7, NOB1, NONO,
NPTN, NRAS, OAT, PABPC1, PABPC3, PAPSS1, PCBP2, PDZD11, PFN2, PLEKHF2, PLK2, PNRC1, POLR2I, PPDPF, PPIA, PPP1CB, PPP1CC, PPP1R15B, PPT1, PRDX1, PRELID3B, PRICKLE2, PRMT5, PRMT6, PSMA4,
PSMD6, PSME1, PSMG1, PTGES3, PTP4A2, PTTG1, RAB11A, RAB14, RAB5C, RAB6A, RAB8A, RACK1, RBBP7, RBM4, RCC2, RCN2, RHOA, RNASEK, RNF13, RPL10, RPL13, RPL13AP6, RPL15, RPL21, RPL23A,
RPL26, RPL27, RPL29, RPL30, RPL32, RPL35, RPL37A, RPL39, RPL4, RPL41, RPL5, RPL6, RPL7A, RPL8, RPS13, RPS14P3, RPS16, RPS18, RPS24, RPS27, RPS27A, RPS29, RPS3A, RPS4X, RPS6KB1,
RPS8, RTN4, RTRAF, RXYLT1, S100A14, S100A16, S1PR3, SCP2, SCRN1, SEC22B, SERINC5, SHOC2, SIAH2, SKA2, SLC22A5, SLC38A1, SLC38A2, SLC39A6, SLC3A2, SLC44A2, SMG1P5, SMYD1, SNHG16, SPCS1, SPINT2,
SPPL2A, SQLE, SRP14, SRP9, SRSF7, ST13, ST7L, STAG2, STARD7, STRA13, STRAP, SUB1, SULF2, SUMO2, SUMO3, SYPL1, SYTL2, TAF7, TAGLN2, TBC1D9, TCEAL1, TCEAL3, TCEAL4, TFF1, TFF3,
THAP12, THEM6, THOC7, TIMP3, TMBIM4, TMBIM6, TMED10, TMEM109, TMEM147, TMEM181, TMEM184B, TMEM192, TMEM64, TMEM97, TMSB4X, TMX1, TOB1, TOMM6, TPBG, TPT1, TRAPPC1, TSKU, TXNDC5, UGCG, USP10,
VDAC1, VDAC2, WWP1, XBP1, YWHAB, YWHAE, YWHAG, YWHAZ, ZDHHC12, ZMYND11, ZNF217
